Set: CPC007 A375 24H-BRD-K79235952-10.0
Species: Homo sapiens
Database: Enrichr library LINCS L1000 Chem Pert
Set type: genes differentially expressed after treatment with a drug or compound
Resource: https://clue.io/

Up-regulated or higher (37):
ABCC3, ANKRD12, ARHGAP25, ATG12, BIRC5, CALM1, CASKIN2, CASP1, CD81, CDHR1, CHMP4A, CLN3, CMPK1, CNOT8, COL8A1, COPS8, CPNE3, CYP1A2, DEFB1, DHRS2, DNASE2, EDA, EP300, INVS, IPO7,
MTERF3, NR0B1, NR0B2, NRIP1, PRB1, PTK2B, RAB3GAP1, RNF34, SYNGR3, TANK, ZXDB, ZXDC

Down-regulated or lower (38):
AAGAB, ABCF2, ACAA2, AHR, CACYBP, CALHM2, CCL18, CEBPB, CES2, CHM, CLEC7A, CYP2C9, DAG1, DHRS9, DTNA, DTNB, EIF5A, ELL2, FBXO9, GFPT1, GNL3L, GPC4, HAVCR1, HYAL4, ICAM1,
IPO7, JAG2, NFATC3, NPAS2, NPEPL1, NQO2, REEP4, RELB, RPA1, RREB1, TAF6, TLE6, WASHC3
